# CRCGN012_HEPG2_24H:I02

Organism: Homo sapiens
Source: Harmonizome dataset Carcinogenome Chemical Perturbation Carcinogenicity Signatures
Set type: small molecule perturbation
Association: gene-small molecule perturbation associations by differential expression of gene following small molecule perturbation
Measurement: gene expression by L1000 assay

penicillin-v-potassium 10.3 um perturbation at 24 h in HEPG2 (Carcinogenome)

Increased expression (31):
- NUDT9 (nudix hydrolase 9)
- EPHB2 (EPH receptor B2)
- NFIL3 (nuclear factor, interleukin 3 regulated)
- NOTCH1 (notch receptor 1)
- LCN2 (lipocalin 2)
- LOC122526780 (uncharacterized LOC122526780)
- SMARCD2 (SWI/SNF related BAF chromatin remodeling complex subunit D2)
- INPP4B (inositol polyphosphate-4-phosphatase type II B)
- P4HTM (prolyl 4-hydroxylase, transmembrane)
- KCNK1 (potassium two pore domain channel subfamily K member 1)
- DYNLT3 (dynein light chain Tctex-type 3)
- RPP38 (ribonuclease P/MRP subunit p38)
- EPHA3 (EPH receptor A3)
- LPAR2 (lysophosphatidic acid receptor 2)
- RFNG (RFNG O-fucosylpeptide 3-beta-N-acetylglucosaminyltransferase)
- CBR3 (carbonyl reductase 3)
- MAP3K4 (mitogen-activated protein kinase kinase kinase 4)
- TLR4 (toll like receptor 4)
- TIAM1 (TIAM Rac1 associated GEF 1)
- IKBKE (inhibitor of nuclear factor kappa B kinase subunit epsilon)
- CEBPD (CCAAT enhancer binding protein delta)
- CCL2 (C-C motif chemokine ligand 2)
- PMM2 (phosphomannomutase 2)
- KANK1 (KN motif and ankyrin repeat domains 1)
- GPER1 (G protein-coupled estrogen receptor 1)
- PPP2R5E (protein phosphatase 2 regulatory subunit B'epsilon)
- PAF1 (PAF1 component of Paf1/RNA polymerase II complex)
- RGPD2 (RANBP2 like and GRIP domain containing 2)
- IKZF1 (IKAROS family zinc finger 1)
- WASF3 (WASP family member 3)
- PLA2G2A (phospholipase A2 group IIA)

Decreased expression (31):
LDHD, DHRS7, CASP7, ITFG1, HERPUD1, TLCD3A, TRIB3, HMG20B, ZDHHC6, RAI14, OXA1L, RFC2, NT5DC2, ADI1, ZMIZ1, IARS2, CCNB2, FBXL12, RNF167, SSBP2, PKIG, KIFAP3, FJX1, PMCH, HOXD9,
BPHL, IPO13, ATP6V1D, WDR7, HOXD10, POT1
